Organism: Homo sapiens
Source: Enrichr library LINCS L1000 Chem Pert
Set type: genes differentially expressed after treatment with a drug or compound
Resource: https://clue.io/

Up-regulated or higher (23):
- FGFR2 (fibroblast growth factor receptor 2)
- USP22 (ubiquitin specific peptidase 22)
- SLC6A14 (solute carrier family 6 member 14)
- HLA-DPB1 (major histocompatibility complex, class II, DP beta 1)
- ASNS (asparagine synthetase (glutamine-hydrolyzing))
- MSX1 (msh homeobox 1)
- NEFL (neurofilament light chain)
- PAN2 (poly(A) specific ribonuclease subunit PAN2)
- DNAJB6 (DnaJ heat shock protein family (Hsp40) member B6)
- CCND1 (cyclin D1)
- GSAP (gamma-secretase activating protein)
- TMEM45A (transmembrane protein 45A)
- CEACAM6 (CEA cell adhesion molecule 6)
- DUSP6 (dual specificity phosphatase 6)
- CIAO3 (cytosolic iron-sulfur assembly component 3)
- LUC7L3 (LUC7 like 3 pre-mRNA splicing factor)
- FOS (Fos proto-oncogene, AP-1 transcription factor subunit)
- LMO2 (LIM domain only 2)
- PRKCB (protein kinase C beta)
- FOXJ3 (forkhead box J3)
- GLIPR1 (GLI pathogenesis related 1)
- KDM3A (lysine demethylase 3A)
- XIST (X inactive specific transcript)

Down-regulated or lower (38):
- CAPN1 (calpain 1)
- CD24 (CD24 molecule)
- CLIP3 (CAP-Gly domain containing linker protein 3)
- CPA3 (carboxypeptidase A3)
- CYBA (cytochrome b-245 alpha chain)
- DCN (decorin)
- DDX3Y (DEAD-box helicase 3 Y-linked)
- DKK3 (dickkopf Wnt signaling pathway inhibitor 3)
- DSP (desmoplakin)
- EFEMP1 (EGF-like fibulin extracellular matrix protein 1)
- EIF1AY (eukaryotic translation initiation factor 1A Y-linked)
- FASN (fatty acid synthase)
- FBXO11 (F-box protein 11)
- FEZ1 (fasciculation and elongation protein zeta 1)
- GPM6B (glycoprotein M6B)
- IDH2 (isocitrate dehydrogenase (NADP(+)) 2)
- JCHAIN (joining chain of multimeric IgA and IgM)
- KDM5D (lysine demethylase 5D)
- KRT19 (keratin 19)
- LAMC1 (laminin subunit gamma 1)
- LCN2 (lipocalin 2)
- MELK (maternal embryonic leucine zipper kinase)
- MMD (monocyte to macrophage differentiation associated)
- MMP3 (matrix metallopeptidase 3)
- MYLK (myosin light chain kinase)
- NTAQ1 (N-terminal glutamine amidase 1)
- ORM1 (orosomucoid 1)
- PCNA (proliferating cell nuclear antigen)
- PCOLCE (procollagen C-endopeptidase enhancer)
- PDGFRA (platelet derived growth factor receptor alpha)
- QPRT (quinolinate phosphoribosyltransferase)
- RHOB (ras homolog family member B)
- RPS4Y1 (ribosomal protein S4 Y-linked 1)
- RTN2 (reticulon 2)
- TIMP3 (TIMP metallopeptidase inhibitor 3)
- TSC22D3 (TSC22 domain family member 3)
- TYMS (thymidylate synthetase)
- WNT5A (Wnt family member 5A)

Gene set: LJP007 HCC515 24H-BMS-777607-10
